Organism: Homo sapiens
Source: Harmonizome dataset LINCS L1000 CMAP CRISPR Knockout Consensus Signatures
Set type: gene perturbation
Association: gene-gene associations by differential expression of gene A following perturbation of gene B
Measurement: gene expression by L1000 assay

Increased expression (250):
TXNDC9, NETO2, CXCL9, TGM2, SNAP25, TNFAIP8, LMO3, MDFIC, SYBU, HOPX, ENO2, SFTPB, HMGB3, PCNA, SPEN, CAV2, CDKN2C, SFTPC, MAOA, CEP15, SPRED2, CCL19, ADO, TRIM2, KRT7,
VPS13C, MBIP, PHACTR2, FGG, GLS, MRTFB, DAPK1, SQOR, ITGA3, CXCL13, SOCS5, ALDH2, TMEM131, ALCAM, NSL1, TMX1, PIN1, SFTPA2, SUB1, TTC33, NEFH, ENPP2, EGLN3, BAD, RAD51AP1,
SEPTIN10, EOGT, GCLC, ITM2A, C1orf115, CHST1, TMEM267, MARCHF8, FPGT, NUDT11, CD3D, LBH, MPZL2, RNF128, FNBP1, TCIM, LPCAT1, PRPS2, NPM3, MS4A6A, APLP2, ANGEL2, ITGAV, HMGN3, COMT,
ANKRD49, CTNNAL1, MICU2, PTGER4, HSD17B12, FASTKD3, ARID4B, CD1E, PLGRKT, ARHGAP29, G3BP2, TGFBI, FMO5, ADRA2A, NIPSNAP2, PPP2R5E, RMI1, GSTA4, NR3C1, SGPP1, VSNL1, SKP2, AZF1, YTHDF1, AHR,
MANSC1, RAB21, TSEN2, CKAP2, PIR, CDC45, MCTP2, PGC, ANKMY2, SETMAR, TSPAN6, CCNE2, FZD6, LSM5, KATNBL1, DHCR24, HMGCS1, SMC1A, CPD, SPTSSA, CCL18, LY75, AQP3, SLC38A6, H2AX,
ASPH, LACTB2, NPAT, STAG2, HOXA10, TMC5, RALGAPA1, KMT5B, CHD1L, SGMS1, VOPP1, NACC2, RAPGEF5, ZNF318, SUV39H1, PDGFC, UBR7, ETNK1, SLC34A2, CAMKK2, CP, CEACAM5, LPAR1, NCKAP1, CCL21,
ABCC3, FZD5, CD46, PRKD3, MICAL2, HSD17B6, CEACAM6, PYROXD1, MTMR2, OGFOD3, PCDH17, P2RY14, PER3, CGRRF1, CCL13, CYP2B6, CRIM1, NXT2, ZNF266, ZNF200, WT1, ACSL4, SAC3D1, TIA1, MYBL1,
PARM1, ASF1A, KLHL20, RRAS2, ENOPH1, PON2, CHKB, TCFL5, TMEM134, SEC23A, STEAP3, TRAPPC4, MACIR, CADM1, DMXL1, MYO5C, RP2, MSLN, TNC, KIF20A, FBXO3, LRIF1, LZTFL1, C1QB, XCL1,
GOLPH3L, PIGN, SNX4, MGAT2, LGR4, SLC38A1, ZCCHC10, AGPAT5, AGL, SDHAF3, FLRT3, NEIL3, CXCL14, EHHADH, GCLM, FRY, ACTL6A, FBP1, CD320, LRP12, ZNF443, SMS, REV1, RPS6KA2, NIT1,
SIVA1, LYZ, SCGB1A1, CXCL10, CD2, TYROBP, NAT1, SFTPD, KIF23, TASP1, EIF1AX, CADPS2, FDXR, SACS, TMEM106B, FOXM1, SELENOP, PLXNA1, SLC37A4, EIF4E, ATXN1, MYO1D, CRYM, AMD1, BIK

Decreased expression (250):
SCGB2A1, IFI6, TNNT1, SERPINB2, BAMBI, EIF2S3, CRYAB, HSPA1A, LTF, KRT14, S100A7, S100A8, CD36, KRT5, SCGB1D2, PLAT, FABP4, PITX3, NEAT1, STK10, HSPB1, TACSTD2, TFF1, GJA1, MME,
CASP2, ECM1, HSPB8, BST2, S100A9, EIF5A, MYL1, TTN, STC1, DLK1, CDKN1A, PFKM, MEF2C, TNNC1, SRPX, EEF1A2, CA12, VNN1, THBS2, GPX3, GNAS, BTG1, IFI27, NUTF2, ZIC1,
BAG3, ADM, EGR1, CKM, KLF2, KLF6, PRAME, AKAP12, ADD3, ACTA1, SCD5, CLEC2B, STC2, KLHL41, IFIT1, KLK10, TFPI2, MMP11, SLC2A5, COL11A1, RGS4, PXDN, GABRP, SYNE3, IFITM1,
IFIT3, SLN, PDGFRA, CXCL12, OPHN1, MYL2, CLDN7, CDV3, INHBA, TNNI1, MX1, IFITM3, PFKFB3, FHL1, DCN, IFI16, CTBP2, HEY1, ETS1, MKNK2, S100P, SERPINB5, CA2, CCN2, TCL1A,
CHST15, SCGB2A2, CD79B, NRCAM, IFI44L, LY6E, LCP1, ESR1, TNNI2, SNAI2, VPREB3, MB, LRRC17, TNNC2, PPP1R15A, PI3, CSRP3, MYOT, GRB14, PTP4A3, LEF1, AHNAK, AKAP8L, CHAC1, KRT13,
KLF9, KRT23, RHOBTB3, MYH10, PMAIP1, G0S2, AEBP1, KLK11, SERPINB8, CEACAM1, SLC16A6, TPM3, PITX1, PSAP, PLIN2, IRS2, MAL, CAPN3, ARMCX1, RETREG1, DLD, PFDN6, RGS16, DDIT3, RRAGD,
CDH1, DDR2, SPRR3, TCN1, SHC1, SCUBE2, CTSK, MAP7, HNRNPL, MCM2, CEL, ABCA8, LXN, MARCKS, TMEM176A, MYL11, RCAN1, TIMP2, BBOX1, KANK1, ISG15, IL6ST, DNAJC7, PDLIM3, MAP4K4,
MYH2, FMO1, PYGM, SFRP4, MYBPC2, ACTN2, CSRP2, PYCARD, TLR4, CKAP4, IRF7, CRABP2, RIGI, ISG20, VPREB1, CD81, HEBP2, EDNRB, HMOX1, LSP1, PRRX1, PDZRN3, MSX1, PDIA3, NPC1,
XBP1, SMPX, STK24, GLUL, TPD52L1, TCTA, FOXO1, MAP1LC3B, LAPTM5, GRK2, PLIN1, TSPAN14, KRT6A, LCN2, PDK4, PPBP, IL6, NID2, ABLIM1, RASGRP2, TSPAN31, IL1RN, RTN2, SLC18A1, RHCG,
EEF1D, CDC42, KLF4, APBB2, FABP7, SLC25A37, ATP2A1, VLDLR, CENPE, HSPA6, F12, ECM2, GSTK1, OGA, AKAP9, CD52, PTN, MYOZ2, MITF, SERPINB1, CD19, MVP, SOX9, SGCE, AP1S1

Gene set: MAP3K15
mitogen-activated protein kinase kinase kinase 15. The protein encoded by this gene is a member of the mitogen-activated protein kinase (MAPK) family. These family members function in a protein kinase signal transduction cascade, where an activated MAPK kinase kinase (MAP3K) phosphorylates and activates a specific MAPK kinase (MAP2K), which then activates a specific MAPK. This MAP3K protein plays an essential role in apoptotic cell death triggered by cellular stresses. [provided by RefSeq, Jul 2010] (NCBI Entrez Gene Database, 389840)
Link: https://ncbi.nlm.nih.gov/gene/389840
